CPC006 HCC515 24H-bo2 (inhibits rad51)-40.0
Homo sapiens, Enrichr library LINCS L1000 Chem Pert

Set type: genes differentially expressed after treatment with a drug or compound
Resource: https://clue.io/

Up-regulated or higher (39):
ARHGEF6 ARID1A AURKA BCL11A BET1 BTF3P11 C11ORF48 CCL25 CHIT1 CHRNA9 COG2 DBH DICER1 ELAVL1 EOLA1 EPHA3 ERAP1 ERGIC3 ERLIN1 FOXC2 GJB3 GOLGB1 HIGD1B HIGD2A HSP90B1
IGHM INVS ITGB3 ITPR2 NR0B2 NTRK2 PMAIP1 PMM2 PRB1 PTK2B RNF34 SYNGR3 TMEM258 ZSCAN32

Down-regulated or lower (60):
- ACTR5 (actin related protein 5)
- ADAM17 (ADAM metallopeptidase domain 17)
- ADGRA2 (adhesion G protein-coupled receptor A2)
- ADGRE3 (adhesion G protein-coupled receptor E3)
- AKR1C3 (aldo-keto reductase family 1 member C3)
- AKT1 (AKT serine/threonine kinase 1)
- ALOX12B (arachidonate 12-lipoxygenase, 12R type)
- AMD1 (adenosylmethionine decarboxylase 1)
- ANO10 (anoctamin 10)
- APRT (adenine phosphoribosyltransferase)
- ARL1 (ARF like GTPase 1)
- ATP6V0A1 (ATPase H+ transporting V0 subunit a1)
- ATXN2 (ataxin 2)
- BCL6 (BCL6 transcription repressor)
- BCLAF1 (BCL2 associated transcription factor 1)
- BRD3OS (BRD3 opposite strand)
- CD3E (CD3 epsilon subunit of T-cell receptor complex)
- CDC16 (cell division cycle 16)
- CDKN2D (cyclin dependent kinase inhibitor 2D)
- CHRNA4 (cholinergic receptor nicotinic alpha 4 subunit)
- CNOT4 (CCR4-NOT transcription complex subunit 4)
- COL10A1 (collagen type X alpha 1 chain)
- COPS8 (COP9 signalosome subunit 8)
- COX5B (cytochrome c oxidase subunit 5B)
- CPNE6 (copine 6)
- CRK (CRK proto-oncogene, adaptor protein)
- DUSP7 (dual specificity phosphatase 7)
- EED (embryonic ectoderm development)
- EIF4EBP1 (eukaryotic translation initiation factor 4E binding protein 1)
- ETF1 (eukaryotic translation termination factor 1)
- EYA2 (EYA transcriptional coactivator and phosphatase 2)
- FOLH1 (folate hydrolase 1)
- GABBR1 (gamma-aminobutyric acid type B receptor subunit 1)
- GABRG2 (gamma-aminobutyric acid type A receptor subunit gamma2)
- GPR161 (G protein-coupled receptor 161)
- GUCY1A2 (guanylate cyclase 1 soluble subunit alpha 2)
- H2AC4 (H2A clustered histone 4)
- H2AC6 (H2A clustered histone 6)
- IDH2 (isocitrate dehydrogenase (NADP(+)) 2)
- IKBKE (inhibitor of nuclear factor kappa B kinase subunit epsilon)
- KLK13 (kallikrein related peptidase 13)
- LMF2 (lipase maturation factor 2)
- NOLC1 (nucleolar and coiled-body phosphoprotein 1)
- NPR2 (natriuretic peptide receptor 2)
- NR4A3 (nuclear receptor subfamily 4 group A member 3)
- NRIP2 (nuclear receptor interacting protein 2)
- NRIP3 (nuclear receptor interacting protein 3)
- PIGB (phosphatidylinositol glycan anchor biosynthesis class B)
- PSMG1 (proteasome assembly chaperone 1)
- PTPRC (protein tyrosine phosphatase receptor type C)
- PUF60 (poly(U) binding splicing factor 60)
- RADX (RPA1 related single stranded DNA binding protein, X-linked)
- RPL39L (ribosomal protein L39 like)
- TGFBR2 (transforming growth factor beta receptor 2)
- TRAM2 (translocation associated membrane protein 2)
- TRAPPC6A (trafficking protein particle complex subunit 6A)
- WASF3 (WASP family member 3)
- WEE1 (WEE1 G2 checkpoint kinase)
- XBP1 (X-box binding protein 1)
- ZNF10 (zinc finger protein 10)
